Organism: Homo sapiens
Source: Harmonizome dataset NIBR DRUG-seq U2OS MoA Box Gene Expression Profiles
Set type: drug perturbation
Association: gene-drug perturbation associations by differential expression of gene following drug perturbation
Measurement: gene expression by RNA-seq

Increased expression (4):
LGALS3BP MYL6 RPS15A RPS3

Decreased expression (5):
- ZNF740 (zinc finger protein 740)
- NGDN (neuroguidin)
- SPC24 (SPC24 component of NDC80 kinetochore complex)
- SLC52A2 (solute carrier family 52 member 2)
- DHRS2 (dehydrogenase/reductase 2)

Gene list: BA-18-SW37_10uM
Dose=10uM, Ciluprevir (Novartis, 9853710)
Link: https://pubchem.ncbi.nlm.nih.gov/compound/9853710
